Gene set: BRD-A01960364_PD 00735_VCAP_24.0_h_10.0_um
Species: Homo sapiens
Database: Harmonizome dataset LINCS L1000 CMAP Signatures of Differentially Expressed Genes for Small Molecules
Set type: small molecule perturbation
Association: gene-small molecule associations by differential expression of gene following small molecule perturbation
Measurement: gene expression by L1000 assay

Increased expression (13):
1060P11.3 GDF15 PCNA AMD1 DDX3Y RDH11 YBX3 RRS1 EMX2 SERPINE1 IGFBP2 RNASE4 LRRFIP1

Decreased expression (7):
XIST, TNNC1, DLK1, GSTM3, PTN, GPM6B, CKM
